# ZNF658 KD HUMAN GSE59385 CREEDSID GENE 2924 DOWN

Organism: Homo sapiens
Source: ChEA3 benchmark signatures
Content: genes that go down after a single transcription factor is knocked out, knocked down or overexpressed (GEO study)

Genes (274):
ACIN1 ACOT13 ALDH1A1 ALG5 ANAPC10 ANLN APOA2 ARL8B ARPC5L ASAH2B ATF5 ATOX1 ATP5F1C ATP5MC1 ATP5ME ATP5MK B4GALT1 BLOC1S1 BOLA2 BOLA3 BPNT1 BRI3 BUD23 BYSL CA2
CALB2 CALM2 CBFB CCND3 CDC123 CDKN1C CHAMP1 CHCHD6 CIAO2B CIRBP CISD1 CITED2 CNIH4 COQ9 CORO1C COX17 COX6C COX7A2 COX7B COX8A COXFA4 CRIP1 CSNK1E CTPS1 CYRIB
CYTOR DAP3 DCPS DDT DEPDC1 DHTKD1 DMKN DNAH14 DRAP1 DYNLRB2 E2F3 EARS2 ECH1 ECHDC3 EDF1 EFCAB11 EFHD1 EHD1 EI24 EIF1AX EP300 EPB41L3 ERH ESRRA EXOSC8
F2RL1 FABP5 FABP5P3 FAM76A FASN FGG FRG1 G2E3 GAL GATA2 GGH GLRX2 GNG2 GNG5 GRPEL2 GRWD1 GSTO1 H19 HARS2 HSDL2 HSP90AB1 HSPE1 IL1R1 IMMT INS-IGF2
ISOC2 ITGB3BP KLHL35 KPNB1 LAMB1 LARP4B LGALS1 LGALS2 LRRC26 LRRFIP1 LSM7 LTBP3 LTBR METAP2 METTL5 MGMT MIF MIMS2 MIX23 MRPL13 MRPL15 MRPL21 MRPL23 MRPL40 MRPL41
MRPL53 MRPL54 MRPL58 MRPS16 MSX2 MT1A MT1X MT2A MTDH MTHFD1L MYL12A NABP2 NDUFA2 NDUFA3 NDUFAB1 NDUFAF5 NDUFB10 NDUFB3 NDUFC1 NDUFS5 NDUFV1 NDUFV2 NENF NETO2 NFU1
NOP10 NOP58 NOTCH3 NPDC1 NPIPA1 NPIPB5 NTAN1 NUCLEOLIN NUP153 NUP188 PAM16 PANX1 PDCD5 PDIA4 PDRG1 PEG10 PET100 PFAS PFDN5 PHPT1 PIM1 PKIA PLEC PMS1 PNN
POGLUT3 POLR2A POLR2I POLR3K POMP PPP6R3 PROM1 PRPF3 PSMD1 PTMA PTTG3P PVR PYCR2 RAB40B RAC3 RASSF2 RDX RHOBTB1 RIDA RNASEH2B RP2 RPL15 RPL19P12 RPL34 RPS19BP1
RPS21 RPS26 RPS28 RPS6KA4 RPS7 RRP1B RRS1 RSRP1 RXYLT1 S100A14 S100P SAAL1 SAE1 SDF2L1 SEC11C SECISBP2 SEMA4C SENP6 SEPTIN7 SF3B5 SFPQ SIVA1 SLC25A6 SLC4A2 SLC7A1
SLIRP SMARCC1 SMIM26 SNHG5 SNHG6 SNHG9 SNORA32 SNORD104 SNORD36A SNORD80 SNRPE SNRPG SRP19 SSBP1 STK3 STK35 SVBP TAF12 TAF7 TATDN1 TBX2 TFF3 TIAL1 TIMM10 TM9SF3
TMA7 TMEM126A TMEM158 TMEM167A TMEM245 TMEM70 TOMM7 TXNRD1 UBE2T UBXN4 UQCC2 UQCRC2 UQCRHL UQCRQ VDAC1 WNT5A YBX3 YRDC YTHDF1 YY1P2 ZBTB46 ZFAS1 ZNF503 ZPR1
